CYT-387
Homo sapiens, Enrichr library LINCS L1000 Chem Pert Consensus Sigs

Set type: genes differentially expressed after treatment with a drug or compound
Resource: https://maayanlab.cloud/sigcom-lincs/#/Download

Up-regulated or higher (242):
SERPINB6, DUSP4, B4GAT1, SPATA20, ITPR3, SLC12A7, INTS6, SYT1, CNPY2, MRPS16, IGF1, PLAT, NME3, STEAP1, CCND1, GSS, TRAF3, CCNL2, PXMP2, MAOA, FBXL12, AHCYL1, TNFRSF10B, CD52, ADH1B,
PFKM, TPCN1, ABCC1, AGTR1, P4HTM, EXOSC4, NDUFS8, EHBP1, AKR1C1, CHD1L, NPDC1, AREG, PHLDA2, PIK3C2B, PLXNA1, TRIB3, IFRD2, CPS1, PACSIN2, CXCL9, TSPAN8, DGLUCY, NT5E, NRP1, ATP2A2,
FOSL1, PRKCB, EIF5A, CBS, ARHGEF2, GAA, CXCL13, HDAC4, LTBP3, ZNF512B, PPP3CA, ACOX2, ID1, L1CAM, HEATR1, TMPRSS3, SLC35E2B, AGR2, ASNS, NRCAM, MSL1, STUB1, CAMKK2, NADK, ADGRG2,
ACSF2, CCL19, TFPI2, TOX3, ST6GALNAC2, NGRN, ERBB2, SPRED2, CHST15, SULT1A1, DNAJC12, ADO, ETV5, SLC7A1, IRS1, UGT2B15, PLXNB2, GPX2, AKR1C3, POGK, DDIT4, MEIS1, CHST1, ZBED2, AKR7A2,
FGL1, RGL1, PHGDH, NCKAP1L, FGG, OBSL1, PAN2, HLA-DQA1, CPE, FYCO1, CES1, PTPRM, PCDH9, IKZF1, GSTM3, MCOLN1, SPEN, ASB13, NPY1R, OGT, CYP24A1, EDEM1, TST, AKR1B1, GUCY1A1,
SLC67A1, TNFAIP2, NVL, RFX5, SDC4, MECOM, DHRS1, MAST4, COL4A5, TPD52, WSB1, ALDH1A3, LPAR1, ATP1A1, KRT18, MLEC, LAMB3, PDE2A, CARS2, BECN1, MYH10, FXYD3, ITGA3, RHOD, GSAP,
PIEZO2, AKR1B10, LDOC1, HLA-DPA1, ABCC8, PRNP, SLC2A10, TGFBR2, GREM1, DUSP6, GALNT14, PILRB, ABCC3, CBX6, CAD, COL4A6, NACC2, LGALS3BP, TSPAN4, KRT8, TBC1D9B, ZCCHC24, PIP4K2B, SEL1L3, SVEP1,
ALDH3A1, MGLL, DNAJA3, IER3, CFB, IKBKB, NEK9, GRB10, SEMA3C, CERS2, PBX1, MLPH, ADAM28, CELSR1, KLC1, TPP1, HDLBP, SPINK2, DMXL2, PCK2, ASS1, P3H4, SLC20A1, ARHGEF40, ABCC5,
ACADVL, SST, ANXA4, PGD, AMPD2, HLA-DPB1, HLA-DMB, TGM2, PYCR1, ACKR3, SCRIB, SCUBE2, SNX1, OSBPL10, FUCA1, AKR1C2, KYNU, GPX1, SLC16A6, IDO1, GPD1L, CXCL11, STX1A, SGCE, PCGF2,
CDCP1, AKR7A3, DPM3, KCNAB2, DGAT1, SEMA3B, ASPH, NBPF10, LIF, ADH1C, DCBLD2, ITGB5, ACACB, FBLN1, TCEA2, EIF4G3, C4BPA

Down-regulated or lower (245):
PAQR3, ARHGAP5, PLP1, TUBB2A, TAF5, MNS1, COMMD8, ADM, GFAP, NXT2, RBM3, GPSM2, NMI, PTPRZ1, RELB, ARHGDIB, CHI3L1, CYB5R4, CEMIP, INSIG1, LGALS3, CENPF, SLC2A5, EFEMP1, DEPDC1,
CHIC2, PPP1R15A, SPA17, STMN1, RPL36AL, CEP76, S100A10, DSG3, CLIC3, PLIN2, PITX2, CRYAB, DNMT3B, DSC1, TUBB3, SPC25, FLG, JPT1, SERPINE1, TUFT1, STXBP6, ACTC1, MFAP3L, PKIA, TCEAL9,
SGK1, CEP55, NRIP3, FABP7, HSPA4L, CALR, PSMA2, SEC61G, TRH, CHI3L2, HEPH, LMCD1, CDC20, NR1H2, ASPM, RYR1, SNAPC1, CKS2, PKM, SFRP4, MAGEA12, HMOX1, NUSAP1, PTX3, BBOX1,
FZD7, PSMC6, ADRB2, HSPB1, EGLN3, MS4A3, RHOBTB3, IFIT1, DLK1, MAD2L1, GJA1, DAAM1, CDKN2C, ASCL1, DSG1, KIF20A, GINS2, IRF7, FABP5, CADM1, TUBB4B, ING3, GGH, MAGEA1, OTULINL,
RNF19B, IFITM1, NPTX2, SDC2, UFD1, SNRPB2, ID3, CDCA8, GADD45B, HMGCS1, CENPU, HOXC6, TTK, TGFBI, GTPBP8, MARCKSL1, KIF11, OIP5, SSX1, TNFSF10, SCRG1, AQP4, BGN, MYCL, NEK2,
SRGN, AURKA, LBH, DLGAP5, STAR, PLK1, DRC9, HSPA2, CALML5, TXNDC9, NEFH, RPA3, L1TD1, HMGB2, SLN, DIRAS3, VRK1, RHOB, KDM3A, HILPDA, DBF4, NARF, ESM1, LMNB1, TPM4,
TAGLN2, TSPAN12, LIMS1, TGIF1, FAR2, COL1A2, MYBPC1, CITED2, TPRKB, CNN3, BAMBI, PROM1, HMMR, JUND, NPM1, BIRC5, PELI1, TBPL1, TRIM29, POLE2, LYZ, SCN3A, MT1E, ID4, IGFBP5,
ARMCX1, BUB1, CENPN, PFDN4, ZIC1, CEACAM8, LTF, LANCL2, TMPO, EDNRB, TMSB15A, DNAJB1, NDC80, DSTN, GPM6B, CGRRF1, SFPQ, ID2, FBXO11, ZNF277, KRT15, BTG3, ATP5MG, TAGLN, BAALC,
PBK, PTTG1, DMD, INHBA, MYL12B, JUNB, HSP90AA1, SMAP1, PLOD2, PSMA6, CD55, TXNL1, HSPA8, PMP2, EAPP, GALC, KIF18A, LAMP5, MMP9, CDKN3, YKT6, HERC5, ARL6IP1, CXCL8, CCNB2,
SQLE, COXFA4L2, GREB1, SF3A2, CCNA2, CCN2, KIF15, UBE2S, ATF3, SLC2A3, KIF4A, PGAM1, CSRP2, CENPE, COL6A2, UGP2, HSPA14, SPP1, P3H2, EN1
